Organism: Homo sapiens
Source: ChEA3 benchmark signatures
Content: genes that go up after a single transcription factor is knocked out, knocked down or overexpressed (GEO study)

Genes (344):
PNMA8A, GNA12, WNK1, DDIT4, QKI, VCAN, FLNA, IDS, DUSP4, TRIM25, LRP8, MT-CO1, PRDX4, CD81, MRPS6, DCLK2, GLG1, ACTG1, SELENON, BEX3, PLAAT3, HIPK2, SCG2, ARF1, MT-ND6,
SCRN1, ARF4, GDI1, MT-ND4, TIMP1, TFE3, MT-CO3, FAM131B, MEST, TMBIM6, GJA1, EPHA2, LZTS1, CHCHD2, GNAI2, TNFRSF21, ARMCX3, LIMK1, CHN1, VOPP1, PFN2, IFIT1, B2M, CCDC80, CHPF,
GTF2I, MAPK8IP3, INPP5F, CPNE3, S100B, LONRF2, RPS2, RHBDD2, CHRDL1, SLC4A4, LANCL2, CORO1C, ACSL3, MXRA7, MXD4, PTN, ENDOD1, SPARC, KCNE4, CASK, RPN2, RTL8C, RPL8, WSCD1, PLEC,
YWHAZ, SHROOM2, LAMP1, SND1, ZCCHC24, BACE1, KCNJ16, MTRNR2L12, LRP10, RPS4X, TTYH3, ARF3, HTRA1, MTPN, MCC, COTL1, HS6ST1, TAX1BP1, ADAM9, PLS3, RPS4Y1, ITGA7, GNB2, TIMP2, NDRG4,
CNTFR, PDIA4, MYH9, LGALS3BP, NQO1, TMEM158, TLE5, SSR4, HLA-C, ELMOD1, UBB, PRAF2, MATN2, RPL23A, SORT1, MT-ND4L, AQP4, BSG, NOL3, GPM6B, SCGB1D1, ATP1B2, METAP1, PTGFRN, FTH1,
SLC25A6, TMT1A, USP11, BAALC, GRB10, PLXNA3, MAGED4, ATP2A2, DKK3, MLEC, MAOB, FXYD6, SLITRK2, SURF4, CACNG4, CDH6, PCDH9, ATP6AP2, MAGED4B, HOOK1, PLD3, FKBP10, HMGCR, MAGED2, EXTL3,
LPL, RANBP10, PRKACA, FRMD4A, ZNF436, PEG10, FAM20C, GJB2, ATP6V0E2, CTSB, SPRY2, MT-ND3, PDGFA, YWHAG, SLC25A23, NUP214, CSRP1, PDE4DIP, MRC2, B3GAT1, ZYX, HLA-A, MT-ND2, PEA15, KCNIP1,
RPL13A, CDH4, UBA1, HSPA1A, FZD9, MT-CO2, CTSA, PGK1, SLC22A5, NDFIP1, ARPC1A, SLC25A21, CLU, ITM2B, CALR, CITED1, STAT1, IFI16, TM9SF2, FSCN1, CST3, CACNG7, MLC1, HSPA5, MT-CYB,
TTYH1, SELENOW, SARAF, MTND2P28, ADAR, RPS15, SDC3, CLSTN1, HUWE1, H2AZ2, SPOCK1, MTATP6P1, EMC10, CALM3, ADGRB2, PIK3R2, COL6A2, ATP9A, PNMA2, ATP6AP1, ZMIZ1, HDLBP, TXNDC5, HEG1, ADAM19,
USP9X, CDK16, SPARCL1, TSC22D4, MTRNR2L1, AHCYL2, SEC61A1, SLC25A5, MT-ND5, TMSB4X, GPM6A, PIGT, ABCA3, SLC5A3, PON2, IL6ST, CA12, RNASE1, CDKN1A, AGXT, FTL, RPLP0, HIF1A, MAGED1, SLC1A3,
ASTN1, MT-ATP6, AKT2, VASH1, RPH3A, HSPA8, PEG3, GPC1, MEGF8, ADCYAP1R1, COL6A1, CSPG5, NEK6, MGAT5B, GRIA3, CDC25B, ARL6IP1, PCSK1N, P4HB, SESN3, CYP51A1, SEC61G, LGALS1, METRN, COXFA4,
PLPPR2, SLIT1, AIF1L, EFNB1, CD63, GAS7, IFIT2, CLIP2, ST8SIA5, NRP1, IRAK1, YKT6, OAS3, PLXNA4, DAG1, ACTB, CD99L2, APLP1, CERT1, CADM1, RPS19, NUCB1, GDPD2, MT-ND1, PTPRZ1,
NLGN3, GLUL, DCLK1, GNG7, MMP2, IGFBP2, PPIA, GAPDH, DMD, RPL15, CELSR2, NRCAM, CALU, SDK1, ENO1, STMN3, MT-ATP8, CAMK2N1, APLP2, RRBP1, BCAP31, MAP1B, ABCA2, CANX, MSN,
RASSF2, TRIM24, SUMF2, PFKFB3, TSPAN31, EGFR, SERINC1, ALDOA, UBE2H, MTRNR2L8, KDELR2, FAM171A1, TPI1, EIF4H, PLTP, EPAS1, CALM1, CKB, TTYH2

Experiment: ASCL1 KO G523NS HUMAN GSE87615 RNASEQ UP
